CPC009 MCF7 6H-BRD-K89224880-10.0
Homo sapiens, Enrichr library LINCS L1000 Chem Pert

Set type: genes differentially expressed after treatment with a drug or compound
Resource: https://clue.io/

Up-regulated or higher (101):
- CDH3 (cadherin 3)
- HNF4G (hepatocyte nuclear factor 4 gamma)
- LYRM1 (LYR motif containing 1)
- ANKRD12 (ankyrin repeat domain 12)
- AQP1 (aquaporin 1 (Colton blood group))
- CCL25 (C-C motif chemokine ligand 25)
- ASGR2 (asialoglycoprotein receptor 2)
- ECD (ecdysoneless cell cycle regulator)
- MBNL2 (muscleblind like splicing regulator 2)
- GNA11 (G protein subunit alpha 11)
- CCDC25 (coiled-coil domain containing 25)
- ABCA4 (ATP binding cassette subfamily A member 4)
- BAP1 (BRCA1 associated deubiquitinase 1)
- AK2 (adenylate kinase 2)
- IL16 (interleukin 16)
- PLK1 (polo like kinase 1)
- ERLIN1 (ER lipid raft associated 1)
- HLTF (helicase like transcription factor)
- SH3BP5 (SH3 domain binding protein 5)
- HLF (HLF transcription factor, PAR bZIP family member)
- CASKIN2 (CASK interacting protein 2)
- SLC27A3 (solute carrier family 27 member 3)
- ICMT (isoprenylcysteine carboxyl methyltransferase)
- AMT (aminomethyltransferase)
- CCND2 (cyclin D2)
- ABCC3 (ATP binding cassette subfamily C member 3)
- CCR3 (C-C motif chemokine receptor 3)
- LAMP5 (lysosome associated membrane protein 5)
- C2CD5 (C2 calcium dependent domain containing 5)
- GLYAT (glycine-N-acyltransferase)
- KIRREL1 (kirre like nephrin family adhesion molecule 1)
- MAIP1 (matrix AAA peptidase interacting protein 1)
- ZC3H7B (zinc finger CCCH-type containing 7B)
- DYNC2LI1 (dynein cytoplasmic 2 light intermediate chain 1)
- CEP76 (centrosomal protein 76)
- APOC4 (apolipoprotein C4)
- UTP14A (UTP14A small subunit processome component)
- DTL (denticleless E3 ubiquitin protein ligase adapter)
- KLHL21 (kelch like family member 21)
- CRY2 (cryptochrome circadian regulator 2)
- APBA1 (amyloid beta precursor protein binding family A member 1)
- USP14 (ubiquitin specific peptidase 14)
- ARHGAP25 (Rho GTPase activating protein 25)
- IGHM (immunoglobulin heavy constant mu)
- CDHR1 (cadherin related family member 1)
- ATP6V1E1 (ATPase H+ transporting V1 subunit E1)
- TAFAZZIN (tafazzin, phospholipid-lysophospholipid transacylase)
- ASRGL1 (asparaginase and isoaspartyl peptidase 1)
- COPZ2 (coat protein complex I subunit zeta 2)
- CCR9 (C-C motif chemokine receptor 9)
- ADCY2 (adenylate cyclase 2)
- CD47 (CD47 molecule)
- LOXL1 (lysyl oxidase like 1)
- EP300 (EP300 lysine acetyltransferase)
- APEH (acylaminoacyl-peptide hydrolase)
- BRCA2 (BRCA2 DNA repair associated)
- CREB1 (cAMP responsive element binding protein 1)
- SIRT3 (sirtuin 3)
- ZNF586 (zinc finger protein 586)
- ABCA1 (ATP binding cassette subfamily A member 1)
- AASS (aminoadipate-semialdehyde synthase)
- PTK2B (protein tyrosine kinase 2 beta)
- GABRB3 (gamma-aminobutyric acid type A receptor subunit beta3)
- MELK (maternal embryonic leucine zipper kinase)
- ABAT (4-aminobutyrate aminotransferase)
- DICER1 (dicer 1, ribonuclease III)
- AOX1 (aldehyde oxidase 1)
- CLDN7 (claudin 7)
- FOXC2 (forkhead box C2)
- TLCD3A (TLC domain containing 3A)
- ITGB3 (integrin subunit beta 3)
- RAB27A (RAB27A, member RAS oncogene family)
- SYNGR3 (synaptogyrin 3)
- GJB5 (gap junction protein beta 5)
- CLN3 (CLN3 lysosomal/endosomal transmembrane protein, battenin)
- HEBP1 (heme binding protein 1)
- ADH5 (alcohol dehydrogenase 5 (class III), chi polypeptide)
- ELAC2 (elaC ribonuclease Z 2)
- ESR1 (estrogen receptor 1)
- ALDOB (aldolase, fructose-bisphosphate B)
- PLCE1 (phospholipase C epsilon 1)
- PAX4 (paired box 4)
- HSP90B1 (heat shock protein 90 beta family member 1)
- OGFRL1 (opioid growth factor receptor like 1)
- B3GALT1 (beta-1,3-galactosyltransferase 1)
- BNC2 (basonuclin zinc finger protein 2)
- HSPH1 (heat shock protein family H (Hsp110) member 1)
- APBB2 (amyloid beta precursor protein binding family B member 2)
- SMNDC1 (survival motor neuron domain containing 1)
- ASPN (asporin)
- CD81 (CD81 molecule)
- ASH1L (ASH1 like histone lysine methyltransferase)
- ANK1 (ankyrin 1)
- AP2S1 (adaptor related protein complex 2 subunit sigma 1)
- FBXL12 (F-box and leucine rich repeat protein 12)
- CDYL (chromodomain Y like)
- MISP (mitotic spindle positioning)
- ALDH4A1 (aldehyde dehydrogenase 4 family member A1)
- ARL6IP1 (ARL6 interacting reticulophagy regulator 1)
- AMZ2 (archaelysin family metallopeptidase 2)
- ATXN3L (ataxin 3 like)

Down-regulated or lower (52):
- ABCD3 (ATP binding cassette subfamily D member 3)
- AFF1 (ALF transcription elongation factor 1)
- APIP (APAF1 interacting protein)
- ARID5B (AT-rich interaction domain 5B)
- ATP2A3 (ATPase sarcoplasmic/endoplasmic reticulum Ca2+ transporting 3)
- BICD1 (BICD cargo adaptor 1)
- BZW1 (basic leucine zipper and W2 domains 1)
- CALM1 (calmodulin 1)
- CASP10 (caspase 10)
- CCDC91 (coiled-coil domain containing 91)
- CD6 (CD6 molecule)
- CD8B (CD8 subunit beta)
- CDK10 (cyclin dependent kinase 10)
- CGREF1 (cell growth regulator with EF-hand domain 1)
- CHEK1 (checkpoint kinase 1)
- COPS8 (COP9 signalosome subunit 8)
- CSGALNACT2 (chondroitin sulfate N-acetylgalactosaminyltransferase 2)
- CTSE (cathepsin E)
- DENR (density regulated re-initiation and release factor)
- DGCR6L (DiGeorge syndrome critical region gene 6 like)
- DPM3 (dolichyl-phosphate mannosyltransferase subunit 3, regulatory)
- DRD2 (dopamine receptor D2)
- DYNLT3 (dynein light chain Tctex-type 3)
- FN1 (fibronectin 1)
- HUNK (hormonally up-regulated Neu-associated kinase)
- HUS1 (HUS1 checkpoint clamp component)
- IL1R1 (interleukin 1 receptor type 1)
- ITCH (itchy E3 ubiquitin protein ligase)
- ITGA2B (integrin subunit alpha 2b)
- ITPR1 (inositol 1,4,5-trisphosphate receptor type 1)
- KIFBP (kinesin family binding protein)
- LDAH (lipid droplet associated hydrolase)
- LOC100508797
- NPAS2 (neuronal PAS domain protein 2)
- PPP1R7 (protein phosphatase 1 regulatory subunit 7)
- SMYD3 (SET and MYND domain containing 3)
- SPAG7 (sperm associated antigen 7)
- STAMBP (STAM binding protein)
- TAPBPL (TAP binding protein like)
- TCFL5 (transcription factor like 5)
- TP53BP1 (tumor protein p53 binding protein 1)
- TPI1 (triosephosphate isomerase 1)
- WASHC3 (WASH complex subunit 3)
- ZNF783 (zinc finger protein 783)
- ZNF79 (zinc finger protein 79)
- ZNHIT2 (zinc finger HIT-type containing 2)
- ZNHIT3 (zinc finger HIT-type containing 3)
- ZNHIT6 (zinc finger HIT-type containing 6)
- ZSCAN12 (zinc finger and SCAN domain containing 12)
- ZSCAN16 (zinc finger and SCAN domain containing 16)
- ZYX (zyxin)
- ZZEF1 (zinc finger ZZ-type and EF-hand domain containing 1)
